# CPC013 MCF7 24H-BRD-K48204702-10.0

Organism: Homo sapiens
Source: Enrichr library LINCS L1000 Chem Pert
Set type: genes differentially expressed after treatment with a drug or compound
Resource: https://clue.io/

Up-regulated or higher (19):
- CCND3 (cyclin D3)
- CCNH (cyclin H)
- CRYZ (crystallin zeta)
- DNAH6 (dynein axonemal heavy chain 6)
- DSP (desmoplakin)
- DUSP7 (dual specificity phosphatase 7)
- ELK4 (ETS transcription factor ELK4)
- ESR1 (estrogen receptor 1)
- FGA (fibrinogen alpha chain)
- GLI2 (GLI family zinc finger 2)
- IL16 (interleukin 16)
- ITSN1 (intersectin 1)
- KCND3 (potassium voltage-gated channel subfamily D member 3)
- METTL4 (methyltransferase 4, N6-adenosine)
- MPC2 (mitochondrial pyruvate carrier 2)
- PPP1CA (protein phosphatase 1 catalytic subunit alpha)
- RPAP1 (RNA polymerase II associated protein 1)
- TRPM3 (transient receptor potential cation channel subfamily M member 3)
- USP14 (ubiquitin specific peptidase 14)

Down-regulated or lower (35):
- ABCA5 (ATP binding cassette subfamily A member 5)
- NPM1 (nucleophosmin 1)
- DHX38 (DEAH-box helicase 38)
- ZNF821 (zinc finger protein 821)
- MVB12B (multivesicular body subunit 12B)
- ASAP2 (ArfGAP with SH3 domain, ankyrin repeat and PH domain 2)
- FXYD5 (FXYD domain containing ion transport regulator 5)
- ISOC1 (isochorismatase domain containing 1)
- ALOX5AP (arachidonate 5-lipoxygenase activating protein)
- ADAMTS7 (ADAM metallopeptidase with thrombospondin type 1 motif 7)
- ASS1 (argininosuccinate synthase 1)
- ZNF862 (zinc finger protein 862)
- DYRK1B (dual specificity tyrosine phosphorylation regulated kinase 1B)
- ASAH1 (N-acylsphingosine amidohydrolase 1)
- NFE2L2 (NFE2 like bZIP transcription factor 2)
- APOE (apolipoprotein E)
- ATAD2 (ATPase family AAA domain containing 2)
- BFSP2 (beaded filament structural protein 2)
- ANO10 (anoctamin 10)
- CENPN (centromere protein N)
- PIGF (phosphatidylinositol glycan anchor biosynthesis class F)
- GATA3 (GATA binding protein 3)
- CCL18 (C-C motif chemokine ligand 18)
- ELF5 (E74 like ETS transcription factor 5)
- HUS1 (HUS1 checkpoint clamp component)
- BABAM2 (BRISC and BRCA1 A complex member 2)
- AKAP13 (A-kinase anchoring protein 13)
- AFF1 (ALF transcription elongation factor 1)
- ATG12 (autophagy related 12)
- TCP10L (t-complex 10 like)
- HYOU1 (hypoxia up-regulated 1)
- HRC (histidine rich calcium binding protein)
- ADAMTS8 (ADAM metallopeptidase with thrombospondin type 1 motif 8)
- CEP104 (centrosomal protein 104)
- HUNK (hormonally up-regulated Neu-associated kinase)
